Organism: Homo sapiens
Source: Enrichr library L1000 Kinase and GPCR Perturbations
Set type: genes differentially expressed after knockdown, knockout, mutation or overexpression of the named gene
Resource: https://clue.io/

Up-regulated or higher (300):
ABCC10, ADAM18, ADAMTS6, AGPAT4, AKAP1, ANGPTL8, ARHGEF4, ARNT, ASMTL-AS1, ATP8B3, ATRNL1, ATRX, AVPR1A, BCL2L11, BCL2L2, BCLAF1, BEST1, BMP8B, BRINP1, BTRC, C1orf50, CA3, CABP2, CACNB2, CCDC33,
CCDC81, CCIN, CCNB1, CCNK, CCZ1, CDADC1, CDH15, CDX4, CEMP1, CEP290, CFAP74, CGGBP1, CHEK1, CHST4, CIDEC, CLP1, CNR1, CNTN2, COL19A1, COL9A2, CPT2, CRACDL, CSF3, CUL9, CYLD,
CYP26A1, CYP4F2, DCLRE1B, DENND4A, DGCR6L, DHODH, DKFZP434A062, DLEU1, DNAH17, DNAH3, DNAJC15, DSC3, DSCC1, DTNB, DUOX2, DYNC2LI1, DYNLT1, DYRK2, EDA, EGR4, ELOVL5, EPB41L5, EPM2A, EPS15L1, ERP44,
ETV1, EVI5, FAM204A, FAM215A, FBXO22, FLJ20712, FRAT2, FRMPD1, GABRR2, GALR2, GARNL3, GHRH, GLE1, GNAT2, GNPTAB, GOLGA6A, GPATCH4, GPR15, GPR173, GPR19, GPR68, GPR88, GPSM3, GPX5, GRB7,
GRIN2B, GRM6, GRM8, HABP4, HAP1, HES2, HOXC11, HPS1, HPS6, HRH4, HS3ST3B1, HTR6, HTR7, IFNA10, IFNA7, IGF2R, IKZF1, IL24, IL9R, IMPG2, INPP4A, INSRR, IQCE, ITGB1BP2, KAZN,
KCNB2, KCNIP2, KCNN3, KHDC1L, KIF25-AS1, KIR2DL2, KIR3DL1, KIR3DS1, KIZ, KLF15, KLHL35, KRTAP1-3, KRTAP2-4, L3MBTL1, LAMB4, LBP, LINC00474, LINC00574, LOC100287590, LOC100506469, LOC100508797, LOC400084, LRRC3, LRRN2, MAGOH2P,
MARK1, MBD1, MBD3, MED14, MEIS3P1, MGC2889, MLLT10, MLNR, MMP27, MPL, MRPL41, MSH4, MST1L, MYB, MYOM1, MYOZ3, MYT1, NABP1, NANOG, NANS, NCR1, NDUFA9, NEBL, NLGN4Y, NOP14-AS1,
NPBWR2, NPRL3, NR2C1, NR6A1, NRAP, NRDE2, NUDT7, ODAD2, OGA, OR12D3, OR7E19P, PACC1, PACRG, PART1, PCDH17, PCDHGA11, PDE7B, PDPK1, PEX16, PI15, PI4K2A, PIEZO1, PLA2G2E, PLA2G2F, PLSCR2,
POLR3C, PPP1R17, PPP2R3B, PPY2P, PRDM10, PRKAA2, PRLR, PROZ, PRR34, PSTPIP2, PTGIS, PTTG2, RAD17, RAD51D, RAD52, RAP1GAP, RAPGEF3, RARB, RAVER2, RBFA, RBMY2FP, RECK, RECQL5, RGS19, RHD,
RIPK2, RNF216, RPL3L, RPL5, RPS3A, RSPH14, RXFP3, RYR3, SARS2, SAT1, SEMA6B, SEPTIN4, SIKE1, SIRT7, SLC12A4, SLC23A2, SLC25A28, SLC4A5, SLC52A1, SLC5A5, SLC66A3, SLCO1A2, SNAPC4, SOX2, SPAG11A,
STK10, STK38, STYXL1, SYN1, SYT12, TAAR5, TACR3, TAS2R13, TAS2R14, TBC1D22B, TCFL5, TET3, TFDP3, THEMIS2, TIMM8A, TMEM143, TMEM144, TMEM94, TP63, TPT1, TREM1, TRPM8, TTBK2, TTC22, TTF2,
UBE2V2, UFL1, ULK2, UPB1, UQCRB, USP34, VN1R1, VPS33A, VPS8, WDR73, WNT3, WRNIP1, XCR1, XRCC4, YWHAH-AS1, ZBED4, ZC3H7B, ZFHX2, ZFR2, ZMAT5, ZNF221, ZNF471, ZNF688, ZNF81, ZNF816

Down-regulated or lower (300):
ABCB1, ABCB8, ACAA1, ACKR5, ACTN4, ACTR5, ADAM15, ADAMTSL3, AK2, AKAP4, AKAP8, ALDH1A1, ALKBH1, ANKRD36, ANKZF1, APAF1, APEH, APOBEC1, ARAP1, ARAP3, ARL8B, ASPH, ATP1B1, BAG4, BCHE,
BCKDK, BCL3, BORCS6, BTBD7, C1QBP, CALM2, CAMSAP1, CAPN10, CAPN2, CCT5, CDHR5, CDR2, CFL1, CFTR, CHAD, CHRNA6, CILK1, COL13A1, COL7A1, COLGALT2, COX10, CPD, CROT, CRYBB2P1, CRYGC,
CXCR6, CYTH1, DBNDD1, DCTN2, DGKQ, DMWD, DNM1, DNM1L, DNPEP, DOCK10, DPF3, DPYSL2, DRC4, DTYMK, DUSP10, EHBP1L1, EHMT2, ENDOU, ENTPD2, ENTPD6, EPS8, FAAP100, FAM106A, FASTKD3, FBRS,
FBXL8, FLRT2, FOXB1, FOXD2, FOXM1, FUZ, FZD8, GAS2L1, GCA, GDF15, GGTLC1, GORASP1, GP5, GPT, GSK3B, GSTT2, GZMM, H2BC6, HARS1, HDAC7, HERC3, HGC6.3, HKDC1, HNRNPR, HNRNPUL2,
HTR5A, HTR7P1, IDI2-AS1, IDS, IFNA6, IL17RC, INPPL1, ITFG1, ITGA10, ITGAL, JAK2, KAT8, KCNAB3, KCNC2, KCNC3, KCNK7, KIFC3, KLHDC10, KLHL21, KRT81, LASP1, LBX1, LDHB, LFNG, LILRA6,
LMNA, LOC80054, LRFN3, LTBR, ME3, MED8, MELTF, METTL1, MINK1, MLL4, MMP24, MOB4, MTHFR, MTIF2, MTNR1B, MX2, MYBPC3, MYL12A, MYO1C, NAA15, NAB1, NCAPD3, NCOR2, NDEL1, NDUFB1,
NF2, NIN, NIPBL, NME1, NNMT, NOL3, NOL9, NOX3, NPAS1, NPM3, NRIP3, NSL1, NT5C, NT5E, NTHL1, NUBPL, NUP107, NYNRIN, OCEL1, OGFR, OGG1, OPRM1, OR12D2, OR3A2, ORC2,
PACSIN2, PBLD, PCLAF, PEX10, PFDN1, PFKFB4, PFKL, PFN1, PGRMC1, PHF7, PHKB, PHLDB1, PHOX2B, PIGC, PIGQ, PIK3R4, PLK4, PLPPR2, PML, PNLIP, PNMA2, POFUT1, POLD2, POU6F1, PRKAB1,
PRKN, PROCR, PRSS1, PRSS23, PRSS3, PSD, PSMB5, PSMB6, PSMD1, PSMD8, PSMG1, PSPC1, RAB1B, RAB40AL, RABGGTA, RAN, RANBP2, RASAL2, RBCK1, RER1, RERE, RND3, RNF2, RNF208, RPL13P5,
RPL23, RPL24, RPL30, RPL31, RPL37, RPP14, RPS12, RPS23, RPS3, RPSA, RTF2, SEC24C, SEMA4F, SEPTIN8, SFRP5, SIPA1, SLC13A2, SLC19A1, SLC35C1, SLC35D2, SLC35F6, SLC38A2, SLC7A8, SMAD6, SMG5,
SNAPC2, SOCS3, SOS2, SPCS1, SPEF1, SPHK2, ST8SIA2, STAG2, SUN2, SYDE1, SYNGR4, TACC1, TAF12, TARBP2, TAS2R10, TAX1BP3, TBK1, TEDAR, THAP11, THOP1, TIAL1, TIMM22, TKT, TNFSF12, TPI1,
TREX1, TRIM3, TSC1, TSPAN9, TTC23, TUBA4A, TUBG2, TUBGCP2, TXNRD1, UBTD1, UCP3, ULBP2, UTP20, UTRN, VCL, VDAC1, WDR12, WDR33, ZNF197, ZNF212, ZNF385D, ZNF764, ZNF771, ZSWIM8, ZWINT

Set: NRBP2 knockdown 96h A549
